Gene set: AZD-8055_SHP-77
Species: Homo sapiens
Database: Harmonizome dataset Tahoe Therapeutics Tahoe 100M Perturbation Atlas
Description: AZD-8055 perturbation in SHP-77 cell line (Tahoe Therapeutics)
Set type: drug perturbation
Association: gene-drug perturbation associations by differential expression of gene following drug perturbation
Measurement: gene expression by RNA-seq

Increased expression (100):
- GPC6 (glypican 6)
- STC1 (stanniocalcin 1)
- RIMS2 (regulating synaptic membrane exocytosis 2)
- NRG1 (neuregulin 1)
- DOCK5 (dedicator of cytokinesis 5)
- NALF1 (NALCN channel auxiliary factor 1)
- RORA (RAR related orphan receptor A)
- KIF26B (kinesin family member 26B)
- SCG2 (secretogranin II)
- NR3C1 (nuclear receptor subfamily 3 group C member 1)
- COL22A1 (collagen type XXII alpha 1 chain)
- ST18 (ST18 C2H2C-type zinc finger transcription factor)
- NDRG1 (N-myc downstream regulated 1)
- NCKAP5 (NCK associated protein 5)
- CPE (carboxypeptidase E)
- SNTG1 (syntrophin gamma 1)
- ZBTB20 (zinc finger and BTB domain containing 20)
- NBEA (neurobeachin)
- SNAP25 (synaptosome associated protein 25)
- SVIL (supervillin)
- MCTP1 (multiple C2 and transmembrane domain containing 1)
- MYCBP2 (MYC binding protein 2)
- FNDC3A (fibronectin type III domain containing 3A)
- STXBP5 (syntaxin binding protein 5)
- CHGB (chromogranin B)
- MCL1 (MCL1 apoptosis regulator, BCL2 family member)
- GRIK1 (glutamate ionotropic receptor kainate type subunit 1)
- ACTG1 (actin gamma 1)
- PELI2 (pellino E3 ubiquitin protein ligase family member 2)
- FGF14 (fibroblast growth factor 14)
- ASIC2 (acid sensing ion channel subunit 2)
- TSHZ2 (teashirt zinc finger homeobox 2)
- CNKSR3 (CNKSR family member 3)
- CACNA2D1 (calcium voltage-gated channel auxiliary subunit alpha2delta 1)
- INHBA (inhibin subunit beta A)
- ERRFI1 (ERBB receptor feedback inhibitor 1)
- ADARB2 (adenosine deaminase RNA specific B2 (inactive))
- ZFHX3 (zinc finger homeobox 3)
- ARFGEF3 (ARFGEF family member 3)
- ASH1L (ASH1 like histone lysine methyltransferase)
- P4HB (prolyl 4-hydroxylase subunit beta)
- PITPNC1 (phosphatidylinositol transfer protein cytoplasmic 1)
- SETX (senataxin)
- BACE2 (beta-secretase 2)
- RABGEF1 (RAB guanine nucleotide exchange factor 1)
- LSAMP (limbic system associated membrane protein)
- PSME4 (proteasome activator subunit 4)
- ANKRD17 (ankyrin repeat domain 17)
- RNF213 (ring finger protein 213)
- CDK13 (cyclin dependent kinase 13)
- LIMCH1 (LIM and calponin homology domains 1)
- ASPH (aspartate beta-hydroxylase)
- MAP1B (microtubule associated protein 1B)
- DCBLD2 (discoidin, CUB and LCCL domain containing 2)
- TANC2 (tetratricopeptide repeat, ankyrin repeat and coiled-coil containing 2)
- SMYD3 (SET and MYND domain containing 3)
- KCNB2 (potassium voltage-gated channel subfamily B member 2)
- GMDS (GDP-mannose 4,6-dehydratase)
- KCNJ6 (potassium inwardly rectifying channel subfamily J member 6)
- GBE1 (1,4-alpha-glucan branching enzyme 1)
- PAEP (progestagen associated endometrial protein)
- PHF14 (PHD finger protein 14)
- NKAIN2 (sodium/potassium transporting ATPase interacting 2)
- HIVEP2 (HIVEP zinc finger 2)
- SLC38A2 (solute carrier family 38 member 2)
- EFNA5 (ephrin A5)
- MAP7 (microtubule associated protein 7)
- AGO2 (argonaute RISC catalytic component 2)
- SCFD1 (sec1 family domain containing 1)
- SIK3 (SIK family kinase 3)
- RALYL (RALY RNA binding protein like)
- SIK2 (salt inducible kinase 2)
- ZSWIM6 (zinc finger SWIM-type containing 6)
- IGFBP2 (insulin like growth factor binding protein 2)
- CAMK1D (calcium/calmodulin dependent protein kinase ID)
- SCFD2 (sec1 family domain containing 2)
- EEF2 (eukaryotic translation elongation factor 2)
- CACNA1A (calcium voltage-gated channel subunit alpha1 A)
- GNG4 (G protein subunit gamma 4)
- GOLGB1 (golgin B1)
- PPP4R3B (protein phosphatase 4 regulatory subunit 3B)
- IGFBP5 (insulin like growth factor binding protein 5)
- HSP90B1 (heat shock protein 90 beta family member 1)
- NANOS1 (nanos C2HC-type zinc finger 1)
- ATF6 (activating transcription factor 6)
- EPHA6 (EPH receptor A6)
- DENND4A (DENN domain containing 4A)
- HM13 (histocompatibility minor 13)
- PARM1 (prostate androgen-regulated mucin-like protein 1)
- ANKH (ANKH inorganic pyrophosphate transport regulator)
- SLC4A7 (solute carrier family 4 member 7)
- AGO3 (argonaute RISC catalytic component 3)
- ZNF638 (zinc finger protein 638)
- NAV2 (neuron navigator 2)
- PLCB1 (phospholipase C beta 1)
- ARIH1 (ariadne RBR E3 ubiquitin protein ligase 1)
- NF1 (neurofibromin 1)
- SP100 (SP100 nuclear body protein)
- KCNMB3 (potassium calcium-activated channel subfamily M regulatory beta subunit 3)
- JMJD1C (jumonji domain containing 1C)

Decreased expression (100):
TENM1, PTMA, PDE10A, CENPF, TOP2A, HNRNPA2B1, MIS18BP1, SINHCAF, ZNF292, MKI67, CALCA, PEG10, PCCA, ECT2, VGF, NUF2, XPO1, G2E3, NAMPT, RAD21, MARCHF6, CKAP5, HMGB2, CTNNA1, PBK,
SLC7A2, ARL6IP1, NFIA, CAMTA1, GAS2L3, WSB1, SASH1, TPX2, SMC4, NCOR1, PNISR, NAP1L1, CALM2, CA8, RTN4, ROBO1, NUCKS1, ANKRD28, GPCPD1, REV3L, PGAP1, MATR3, HIF1A, SLF1, ATAD2,
CDCA2, AURKA, RLF, ELL2, UBR5, CDC27, NIPSNAP2, KDM3A, PDE4B, SGO2, LCORL, TXNIP, UVRAG, FCHSD2, DLGAP5, PCM1, ANLN, JAM3, CEP152, MAP4K5, KDM1A, PDE4D, TNKS, NCAM1, TTK,
CDK8, BUB1B, TUBB4B, ROCK1, HLTF, PPP2R2A, ZC3H15, KCTD9, CTDSPL2, KANTR, TFDP2, YWHAZ, KIF14, MAP3K2, WDPCP, HNRNPH1, CDH12, SREK1, OGA, BHLHE40, HELLS, NUSAP1, FNBP1L, SNAPC3, IQGAP3
